BRD-K19220233_JNK-9L_HS578T_24_h_0.37_um
Homo sapiens, Harmonizome dataset LINCS L1000 CMAP Signatures of Differentially Expressed Genes for Small Molecules

Set type: small molecule perturbation
Association: gene-small molecule associations by differential expression of gene following small molecule perturbation
Measurement: gene expression by L1000 assay

Increased expression (67):
1060P11.3, ACKR1, ADD3, ADGRG2, ADH1B, AKR1B10, ANKRD10, ASCL1, C3, CALML4, CCND1, CD44, CDCP1, CLGN, COL11A1, CYP1B1, FAP, FOLR1, GABRP, GREM1, H2BC12, H2BC5, HNRNPD, HSPH1, ID1,
KIF14, LEF1, LOX, LRRC59, MARCKS, MSMB, NELL2, NHERF1, NQO1, P4HTM, PDE4DIP, PIK3R1, PIP, PSPH, RARRES1, RASA4, RGS10, RPL31, RSL1D1, RUNX3, SCD, SCG5, SLAMF7, SLC15A2, SLC1A1,
SLC1A3, SLC2A10, SLC37A4, SOX9, SPAG4, SPINT2, ST6GALNAC2, STC1, STX1A, TFPI2, TIMP3, TM9SF3, TMEM158, TMEM260, TRAPPC6A, TXNIP, UTP3

Decreased expression (99):
- ENPP2 (ectonucleotide pyrophosphatase/phosphodiesterase 2)
- PDLIM1 (PDZ and LIM domain 1)
- DOK5 (docking protein 5)
- WASF3 (WASP family member 3)
- AMIGO2 (adhesion molecule with Ig like domain 2)
- MCAM (melanoma cell adhesion molecule)
- RNASE1 (ribonuclease A family member 1, pancreatic)
- EDN1 (endothelin 1)
- MAP7 (microtubule associated protein 7)
- NBN (nibrin)
- CADM1 (cell adhesion molecule 1)
- HOXC6 (homeobox C6)
- PLSCR4 (phospholipid scramblase 4)
- ANK3 (ankyrin 3)
- CD55 (CD55 molecule (Cromer blood group))
- HMGCS1 (3-hydroxy-3-methylglutaryl-CoA synthase 1)
- ZBED2 (zinc finger BED-type containing 2)
- SFTPB (surfactant protein B)
- FAIM (Fas apoptotic inhibitory molecule)
- OGT (O-linked N-acetylglucosamine (GlcNAc) transferase)
- RNF130 (ring finger protein 130)
- ALOX5AP (arachidonate 5-lipoxygenase activating protein)
- CD14 (CD14 molecule)
- KIF2C (kinesin family member 2C)
- RAB15 (RAB15, member RAS oncogene family)
- NR4A1 (nuclear receptor subfamily 4 group A member 1)
- TMSB15A (thymosin beta 15A)
- CXCL2 (C-X-C motif chemokine ligand 2)
- SDC2 (syndecan 2)
- H4C3 (H4 clustered histone 3)
- MTUS1 (microtubule associated scaffold protein 1)
- ARHGAP29 (Rho GTPase activating protein 29)
- CHL1 (cell adhesion molecule L1 like)
- JPT1 (Jupiter microtubule associated homolog 1)
- THAP11 (THAP domain containing 11)
- GTPBP8 (GTP binding protein 8)
- FCER1G (Fc epsilon receptor Ig)
- C1QA (complement C1q A chain)
- ENAH (ENAH actin regulator)
- STMN1 (stathmin 1)
- FABP3 (fatty acid binding protein 3)
- DLK1 (delta like non-canonical Notch ligand 1)
- TPM4 (tropomyosin 4)
- SRGN (serglycin)
- CBS (cystathionine beta-synthase)
- SPON2 (spondin 2)
- PCCB (propionyl-CoA carboxylase subunit beta)
- RHOB (ras homolog family member B)
- PFN2 (profilin 2)
- IMPA2 (inositol monophosphatase 2)
- LDLR (low density lipoprotein receptor)
- MGP (matrix Gla protein)
- TCF4 (transcription factor 4)
- JUND (JunD proto-oncogene, AP-1 transcription factor subunit)
- SELENOP (selenoprotein P)
- SGK1 (serum/glucocorticoid regulated kinase 1)
- ATF5 (activating transcription factor 5)
- PSD3 (pleckstrin and Sec7 domain containing 3)
- ID4 (inhibitor of DNA binding 4)
- TLE4 (TLE family member 4, transcriptional corepressor)
- SC5D (sterol-C5-desaturase)
- ICAM2 (intercellular adhesion molecule 2)
- SIK1 (salt inducible kinase 1)
- PPP1R3C (protein phosphatase 1 regulatory subunit 3C)
- DCN (decorin)
- JCHAIN (joining chain of multimeric IgA and IgM)
- ATP1B1 (ATPase Na+/K+ transporting subunit beta 1)
- IGHM (immunoglobulin heavy constant mu)
- H2AZ2 (H2A.Z variant histone 2)
- GADD45B (growth arrest and DNA damage inducible beta)
- IGSF3 (immunoglobulin superfamily member 3)
- TPM1 (tropomyosin 1)
- PTP4A3 (protein tyrosine phosphatase 4A3)
- PEG3 (paternally expressed 3)
- TOP2A (DNA topoisomerase II alpha)
- SNHG14 (small nucleolar RNA host gene 14)
- MEIS2 (Meis homeobox 2)
- DMD (dystrophin)
- HOXC10 (homeobox C10)
- AUTS2 (activator of transcription and developmental regulator AUTS2)
- PDGFA (platelet derived growth factor subunit A)
- RGS5 (regulator of G protein signaling 5)
- CSRP1 (cysteine and glycine rich protein 1)
- BGN (biglycan)
- SLC35A1 (solute carrier family 35 member A1)
- MEG3 (maternally expressed 3)
- PLBD1 (phospholipase B domain containing 1)
- TCIM (transcriptional and immune response regulator)
- ATF3 (activating transcription factor 3)
- MID1 (midline 1)
- MYH10 (myosin heavy chain 10)
- ELP1 (elongator acetyltransferase complex subunit 1)
- EIF1AX (eukaryotic translation initiation factor 1A X-linked)
- CALR (calreticulin)
- SOX4 (SRY-box transcription factor 4)
- TYROBP (transmembrane immune signaling adaptor TYROBP)
- JUP (junction plakoglobin)
- SYNCRIP (synaptotagmin binding cytoplasmic RNA interacting protein)
- MCL1 (MCL1 apoptosis regulator, BCL2 family member)
